# GIMAP8

Organism: Homo sapiens
Source: Harmonizome dataset LINCS L1000 CMAP CRISPR Knockout Consensus Signatures
Set type: gene perturbation
Association: gene-gene associations by differential expression of gene A following perturbation of gene B
Measurement: gene expression by L1000 assay

GTPase, IMAP family member 8. This gene encodes a protein belonging to the GTP-binding superfamily and to the immuno-associated nucleotide (IAN) subfamily of nucleotide-binding proteins. In humans, the IAN subfamily genes are located in a cluster at 7q36.1. [provided by RefSeq, Jul 2008] (NCBI Entrez Gene Database, 155038)

Increased expression (250):
RPS4Y1, FCGBP, PEG3, STEAP1, PCNA, TSPAN8, ARID4A, RARRES1, IQGAP2, PLN, PCK1, F2RL1, LTF, LGALS4, MDK, TUBB2A, VNN1, TYMS, PLS1, F3, SFRP1, RGS10, MYH10, FABP1, PLP1,
ANP32E, ALDH1A1, SORBS1, DHDDS, MT1G, CYP3A5, GABRP, MOXD1, SRPX, SLC6A14, ALDOB, CHRDL1, RAMP1, CLDN10, SPARC, EIF1AY, GMDS, MEIS1, ADAMDEC1, BCHE, CAMK2N1, HPRT1, ELOVL2, NPY, FERMT1,
ABCG2, AP1S2, HTR2B, NCAM1, MT1H, NCK1, A2M, THYN1, SLC26A2, SCG5, TM4SF4, MGP, OLFM4, SERPINA5, MME, DIPK1A, CEACAM1, CDC45, ALDH1A2, HMGB2, KCTD12, S100B, H1-10, MRPL23, MSRA,
ASPN, DDX11, LPAR6, TCEAL2, BIRC5, CNN1, NT5E, IPO5, SPRY1, CLCA1, LCN2, POSTN, DMD, SERPINA3, TUBA1A, ACTG2, COG2, E2F2, ESD, PTGER3, MTERF3, ME2, MT1HL1, CCL20, APOC2,
MUC5B, SLC4A4, SPON1, IGF1, SIVA1, RPS5, ANG, CD59, DHRS9, CD14, ECI2, DCUN1D4, PPP2R3C, SOBP, RBBP8, MUC5AC, CXCL3, ELK3, ABAT, VSIG4, MPP1, G6PC1, GCNT3, DMTF1, ANPEP,
ITIH2, ACOX2, CALML4, ACP6, POLE2, KLHL23, CP, MLF1, MRPS16, CPVL, APOM, PTTG1, MTTP, SPA17, HSD11B1, DHFR, TMEM38B, ACTA2, IVNS1ABP, CGRRF1, CDC20, GINS2, PCLAF, FAM169A, NUSAP1,
ALB, B9D1, HSD11B2, PAH, APIP, SCGB2A1, DNTT, ASRGL1, TFF1, BST2, VDAC2, COL1A2, CES1, PAGE4, NUDT11, AREG, PUF60, GRAMD1C, IFRD2, KDM5D, SCRG1, TMC5, APOBEC3G, ATP1A1, HAS2,
TCF21, GAS1, SPARCL1, HOPX, RNF130, GINS1, DES, COL3A1, SERPINF1, CYP3A4, RFC3, MUC2, CCK, CLEC11A, PLPBP, ARHGAP32, TFDP1, SI, NR2F1, REG3A, SSR1, C7, CLEC7A, SELENOP, SLC16A1,
TM4SF5, PIP5K1B, FGL1, CDCA4, KDELR3, GPR161, HOXB2, CCNA2, RFK, RPL13, APOB, CADPS2, PMP2, PSMD10, CDKN3, PIPOX, IGFBP1, GLUL, ALDH1A3, SUCLG2, MUC16, ARL3, TUBB3, UQCRC1, POLR2L,
MT1F, SCD5, BBLN, ADH1C, CETN2, PRNP, PLOD2, CRYL1, GREB1, DCXR, MTMR11, NDUFV2, RUNDC3B, ATP5MJ, RHOC, MSMB, MEIS2, OAS1, DPM3, GCH1, PLEKHO1, TMEM231, UNG, MT1X, AOC3

Decreased expression (249):
NNMT MAP7 TGFBI LIMCH1 BASP1 TRIB3 SLC38A1 NTRK2 AQP3 HSPB8 ADIRF DCLK1 FOLR1 TXNDC9 GNG11 STC2 P3H2 THBD TENT5A KRT17 CLU RTN2 CCN3 KRT7 NIBAN1
SOWAHC BICC1 OLFML2A CACNA2D2 TPD52L1 RHOB CSTA BCAT2 RASIP1 CFD TUFT1 SCGB2A2 MAP4K4 COXFA4L2 CRIP1 AMIGO2 ALCAM RAB8A VCAM1 PIP HSPA5 IL6 RGS16 PAPSS2 GPRC5A
IL7R DHRS2 CITED2 SLC7A5 OSBPL10 COMP AUTS2 ADCY9 TNFAIP1 DAB2 DNAJA3 YTHDF1 PIGB RUNX3 CYP4B1 SASH1 CXCL14 MET ESYT1 FABP4 TOB1 IRX5 SLCO3A1 HOXC10 TFPI2
DEPTOR CADM1 GRN HOXC6 PTK2 RAB5B PLXND1 ID1 VLDLR TP63 MID1IP1 KBTBD11 SLC39A8 ATP8A1 CHAC1 LY75 AMOTL2 NDRG1 TACSTD2 NPC1 PMP22 HMGCS2 H2BC5 ENTPD4 S100A2
PDE2A SUPV3L1 ADM PFKFB3 EHD3 TPBG FKBP4 NDNF HK2 PPARG PAX5 UGDH CTSA HSPA2 CXCL12 LAMP1 PTPRK DENND5A EIF2S3 FNDC3B IKZF1 HMGN3 LYPD3 SORBS2 ADAMTS1
CDKN1C CLEC3B CEMIP ELMO1 ZNF160 NEFH CRABP2 CGA NUPR1 PDE10A ABCC1 NLRP2 SLC30A1 RAMP3 STAT6 ABLIM1 SERPINI1 PTGER4 APLP2 TGM2 SLPI GABRE LAMP3 SPOCK1 ADAM12
TSPO DNAJB6 MYLIP ARMCX3 PXDC1 CTSW TARP KRT18 KRT6A OPN3 MS4A3 FOSB SYNGR2 RRAGC PLAAT3 SLC2A1 NCSTN HSPA1A RET MPRIP SLC31A2 SIK1 GADD45A H2BC9 PPP1R3C
TULP4 SLC39A6 RTN4 PBXIP1 H2BC12 KIF20A MFSD1 CST7 KRT14 TBC1D9 TFF3 HECA FBN2 PRAME SLC7A11 DRAM1 HSPA6 NOTCH2NLA CLCN4 LAMA5 LYST MFAP3L PPL PPP2R5E BTF3P11
ACSL1 TRIM29 EZR ITPR3 KCNJ15 PGRMC2 LOC105375355 ACTN4 SPRR2B SMARCC2 WWC1 SHOX2 OXSR1 KCNS3 TMEM131 SEMA3C FAM110B S100A4 MELK CDH11 CCN5 NFE2L1 ATP2B1 PTGES ADARB1
SPINT2 HEATR1 PXDN CXCL13 MMP2 PELI1 CLCA2 KAZN JUNB DNAJB2 DAAM2 RGS13 SWAP70 RAB29 KRT81 P4HB TLE1 CYP2B6 BLTP2 DDX21 ACKR1 LITAF MYH9 SIRPA

Link: https://ncbi.nlm.nih.gov/gene/155038
